L3MBTL3
Homo sapiens, Harmonizome dataset LINCS L1000 CMAP CRISPR Knockout Consensus Signatures

l(3)mbt-like 3 (Drosophila).  (NCBI Entrez Gene Database, 84456)

Link: https://ncbi.nlm.nih.gov/gene/84456
Set type: gene perturbation
Association: gene-gene associations by differential expression of gene A following perturbation of gene B
Measurement: gene expression by L1000 assay

Increased expression (249):
TXNDC9, NNMT, RNASE1, PLAAT3, SAMSN1, DACH1, UCHL1, NINJ2, LY96, SERPINE2, AKR1C3, CHAC1, DHCR24, ASNS, MT1M, JCHAIN, CYBRD1, BCL7B, FKBP1B, DEGS1, CFB, ZBTB18, ABCC4, COXFA4, SLC7A8,
IL7R, PON2, FUT8, GALC, MICAL2, ITGAE, EPHX1, FOLR1, CLGN, TPSAB1, CKS2, CNIH4, SLC30A1, ITGBL1, PFDN4, HMOX1, TMEM14B, EVI2A, COMP, PLIN2, SFRP4, SGK1, LAPTM4B, CPA3, CDR2L,
NXT1, FTH1, FIS1, NEFH, GAS6, GSTP1, ADAMTS1, FAM171A1, SPON1, UTP14A, NEU1, MLF1, IFI6, INHBA, SNCA, CXCL14, SST, PTP4A1, CEBPG, TOB1, REC8, SELENOW, HSPA2, CPB1, DEPTOR,
DCN, CCNB2, GPR183, TIMM17B, NPC2, CHN2, BTG2, MBL2, FOSB, FBLN1, NAV3, GLS, UROD, ARID4A, BAD, POLR1D, ORC4, PDGFC, ATP5MJ, ZNF593, VCAM1, ID1, CRYM, PRKCZ, KAZN,
LSM5, RAB32, SUCO, ALOX5AP, GOLIM4, NUP58, SNX6, CD46, NSG1, BRD4, GPX1, COX7B, LAMP5, ATP8A1, PPIE, NIBAN1, FCER1A, GNA11, FLRT3, ECI2, PRDX4, ATP2B1, FKBP9, BRD2, CXCL8,
NEO1, ATF3, CTH, KYAT3, TSPAN8, EOLA2, POLB, CITED2, NMU, CHIC2, AOC1, EOLA1, RNF144A, LOC283683, ELOVL1, LST1, TFB2M, NENF, CACNA2D2, SLC25A14, PRKCI, DDRGK1, NXN, TMEM131, CXCL2,
WTAP, GTPBP8, DDAH1, IRF7, RESF1, ACSM3, AAMDC, PCNA, GCA, SMURF2, MRPS2, MS4A3, PDZK1IP1, CYTIP, SPP1, RIT1, GJB1, GUK1, SYNGR2, C1orf115, MT1F, ELN, SELENBP1, BUD31, AK1,
FAAH, YARS1, MT1E, HAT1, ICAM2, CDC34, CHST12, CSGALNACT1, PAIP2B, SLC20A1, GOLT1B, MED28, MRPL48, AKAP8L, LRRC17, NXF3, CCL2, TTLL7, SLC44A4, PSMF1, XK, SLC3A1, ELOVL5, MYCL, CHMP4A,
TMEM126B, TUBA4A, GJA1, H2AC6, HTATIP2, QKI, SEMA4C, CYB5R1, LRRC15, KRAS, ENC1, LCN2, OTULINL, CDK2AP2, SEPHS2, TFPI2, HOXC10, LEPR, EMC3, FOSL2, SGCB, CAMK1, NDUFS8, LGALS8, TCEAL9,
NPTX2, UQCR11, COLEC11, CD320, UQCRQ, PXDC1, ZSCAN16, CDS2, NSFL1C, DERL2, TIMM8B, ENPP4, GLRX2, TSPYL5, TRAPPC4, MRPS12, CAMKK2, ATG101, ZFP36L1, LBH, POLR2G, SAC3D1, GALNT3, DVL1

Decreased expression (249):
GABRP, CRYBG1, GNAS, SLC6A14, KRT13, SPRR3, IKBKE, KRT15, CRABP2, CPE, DMD, PDE4B, CAMK2N1, ADM, XPO7, FABP7, RAB25, PALLD, SPRR1B, NPIPB3, ZMIZ1, OPHN1, S100A10, ITGA6, MAGEA12,
RXYLT1, CLCA4, SERPINA5, COL15A1, SERPINB3, CHGB, SELENOP, COG7, F3, TNC, ACTG2, GRB7, CX3CL1, MAGEA3, KYNU, TCTA, MTUS1, NCK1, IL1RN, POSTN, TFF1, ALDH5A1, SERPINA1, NRN1, LYPD3,
GPR87, PDE8B, STC1, SCGB2A2, ALB, BLNK, TIMP3, EIF4B, MYBPC1, CLIP1, HK2, ZNF185, PTHLH, SERPINB4, WNT5A, NPM1, MPZL2, SERPINA3, ADAMTS5, PITX1, CSTA, DKK1, CLDN7, FAM169A, PXDN,
SLC2A5, ZNF750, SPARC, IGFBP5, PI3, LY6D, TRAF3IP2, RARRES1, CLCA2, RHCG, S100A14, SET, CCT8, EIF3E, DDX17, LPP, CXCL10, CXCL5, CYP1A1, ANGPT2, KRT5, DSG3, PPP3CA, MYO1B, DAAM1,
CANX, MMP12, VSNL1, TBC1D1, ST14, DHRS2, WASL, XIC, CHD9, MUC5B, NRCAM, GUSBP3, TSHR, USP34, FCGBP, TFPI, S100A7, REV3L, DUOX2, STATH, IMPDH2, ZMYND11, TRIM29, INHBB, LDB2,
ARHGAP32, CAPN6, CYP7A1, PKP1, CALML3, PWP1, PRKCA, TMEM100, FGFBP1, SGCG, YWHAE, TSPAN7, CSRP2, HEATR1, ANGPT1, PCSK1, PHLDA1, CD74, RPL14, ABCG2, SPRR1A, PABPC3, PRKD3, DTNA, ODAM,
CAV2, GAPDH, CLINT1, CYP3A5, PCMTD2, MMP10, ADAM28, UXT, CHST15, IRAK3, CYFIP1, U2AF1, B4GALT6, EMP1, ITGA2, ANXA2P2, PBX3, BAALC, AP3B1, EHBP1, RFC5, DIO1, GDI2, CPNE1, CEACAM5,
EIF2S3, HYAL1, OLFM1, SCN3A, ADH1B, KARS1, AKR1B10, EDN3, HLA-DRB1, TMPRSS11E, IFRD2, TOP1, ACKR3, MSX1, ABHD2, CD14, ZFP36L2, COMT, SERPINB5, SRSF1, SCAMP1, ATP5F1B, IL17RB, NR1H3, KMT2A,
CFD, SOX11, LITAF, UBA6, TRPS1, CXCR4, ATP6V1A, HMGA1, NDRG2, PEG10, MBD2, KRT6A, SCAF11, DSP, S100P, SDC2, SPINK2, ITSN1, TMPRSS4, MATR3, PKD1P1, CALD1, TERF2, ASPH, SLC2A10,
PRRX1, BPTF, SOS1, GBP2, GTF2H3, BMP7, TFAP2C, ARHGAP12, NPIPA1, TCAF1, ASAP2, PDLIM1, HNRNPH1, IPO7, PSCA, MEN1, ASCL1, MCCC2, SCEL, EXOC5, CAPN7, CTNNA2, KCTD3, S100A2
